Set: Budesonide_SNU-423
Species: Homo sapiens
Database: Harmonizome dataset Tahoe Therapeutics Tahoe 100M Perturbation Atlas
Description: Budesonide perturbation in SNU-423 cell line (Tahoe Therapeutics)
Set type: drug perturbation
Association: gene-drug perturbation associations by differential expression of gene following drug perturbation
Measurement: gene expression by RNA-seq

Increased expression (100):
- FN1 (fibronectin 1)
- AKAP12 (A-kinase anchoring protein 12)
- FKBP5 (FKBP prolyl isomerase 5)
- TANC2 (tetratricopeptide repeat, ankyrin repeat and coiled-coil containing 2)
- ERRFI1 (ERBB receptor feedback inhibitor 1)
- ZMYND8 (zinc finger MYND-type containing 8)
- GBE1 (1,4-alpha-glucan branching enzyme 1)
- LDHA (lactate dehydrogenase A)
- FTH1 (ferritin heavy chain 1)
- MT2A (metallothionein 2A)
- PCBP3 (poly(rC) binding protein 3)
- PHLDB2 (pleckstrin homology like domain family B member 2)
- BICC1 (BicC family RNA binding protein 1)
- FLNB (filamin B)
- TFPI (tissue factor pathway inhibitor)
- ATP2B4 (ATPase plasma membrane Ca2+ transporting 4)
- TBC1D8 (TBC1 domain family member 8)
- ACSL1 (acyl-CoA synthetase long chain family member 1)
- SDC4 (syndecan 4)
- LOX (lysyl oxidase)
- NAMPT (nicotinamide phosphoribosyltransferase)
- CLMP (CXADR like cell adhesion molecule)
- TOP1 (DNA topoisomerase I)
- SOD2 (superoxide dismutase 2)
- FNDC3B (fibronectin type III domain containing 3B)
- VCL (vinculin)
- MT1X (metallothionein 1X)
- HIPK2 (homeodomain interacting protein kinase 2)
- PLIN2 (perilipin 2)
- ADAMTS9 (ADAM metallopeptidase with thrombospondin type 1 motif 9)
- IL6ST (interleukin 6 cytokine family signal transducer)
- TSC22D3 (TSC22 domain family member 3)
- ABLIM3 (actin binding LIM protein family member 3)
- RBMS3 (RNA binding motif single stranded interacting protein 3)
- SDK1 (sidekick cell adhesion molecule 1)
- CASK (calcium/calmodulin dependent serine protein kinase)
- HS2ST1 (heparan sulfate 2-O-sulfotransferase 1)
- PITPNC1 (phosphatidylinositol transfer protein cytoplasmic 1)
- HOMER2 (homer scaffold protein 2)
- SLC38A2 (solute carrier family 38 member 2)
- HMGA2 (high mobility group AT-hook 2)
- SIPA1L1 (signal induced proliferation associated 1 like 1)
- NDRG1 (N-myc downstream regulated 1)
- AGTPBP1 (ATP/GTP binding carboxypeptidase 1)
- ERGIC1 (endoplasmic reticulum-golgi intermediate compartment 1)
- TNS3 (tensin 3)
- ITGA5 (integrin subunit alpha 5)
- JAK2 (Janus kinase 2)
- LDLRAD3 (low density lipoprotein receptor class A domain containing 3)
- SAA2 (serum amyloid A2)
- PTPN12 (protein tyrosine phosphatase non-receptor type 12)
- SORBS2 (sorbin and SH3 domain containing 2)
- OSBPL8 (oxysterol binding protein like 8)
- PALM2AKAP2 (PALM2 and AKAP2 fusion)
- FOXO3 (forkhead box O3)
- STAT3 (signal transducer and activator of transcription 3)
- LAMB1 (laminin subunit beta 1)
- BCL6 (BCL6 transcription repressor)
- PRKN (parkin RBR E3 ubiquitin protein ligase)
- ZSWIM6 (zinc finger SWIM-type containing 6)
- ELL2 (elongation factor for RNA polymerase II 2)
- DAB2 (DAB adaptor protein 2)
- PAG1 (phosphoprotein membrane anchor with glycosphingolipid microdomains 1)
- RUNX2 (RUNX family transcription factor 2)
- JPH2 (junctophilin 2)
- FLNA (filamin A)
- TMSB10 (thymosin beta 10)
- ARID5B (AT-rich interaction domain 5B)
- LRRFIP1 (LRR binding FLII interacting protein 1)
- DNER (delta/notch like EGF repeat containing)
- SSBP2 (single stranded DNA binding protein 2)
- ANGPTL4 (angiopoietin like 4)
- IMMP2L (inner mitochondrial membrane peptidase subunit 2)
- EPAS1 (endothelial PAS domain protein 1)
- EGR1 (early growth response 1)
- TRAM2 (translocation associated membrane protein 2)
- STOM (stomatin)
- ATP2B1 (ATPase plasma membrane Ca2+ transporting 1)
- ZBTB38 (zinc finger and BTB domain containing 38)
- FBXO32 (F-box protein 32)
- HERC4 (HECT and RLD domain containing E3 ubiquitin protein ligase 4)
- STXBP5 (syntaxin binding protein 5)
- AHNAK (AHNAK nucleoprotein)
- RPS6KA2 (ribosomal protein S6 kinase A2)
- ZNF608 (zinc finger protein 608)
- ACSL4 (acyl-CoA synthetase long chain family member 4)
- GPC6 (glypican 6)
- VMP1 (vacuole membrane protein 1)
- MYO1E (myosin IE)
- CUL4B (cullin 4B)
- CPEB4 (cytoplasmic polyadenylation element binding protein 4)
- NNMT (nicotinamide N-methyltransferase)
- BCL2L1 (BCL2 like 1)
- ASAP1 (ArfGAP with SH3 domain, ankyrin repeat and PH domain 1)
- PAPPA (pappalysin 1)
- MBNL1 (muscleblind like splicing regulator 1)
- MCL1 (MCL1 apoptosis regulator, BCL2 family member)
- NIBAN2 (niban apoptosis regulator 2)
- ZFP36L1 (ZFP36 like 1 zinc finger CCCH-type)
- RERE (arginine-glutamic acid dipeptide repeats)

Decreased expression (100):
- FRMD4A (FERM domain containing 4A)
- DCBLD2 (discoidin, CUB and LCCL domain containing 2)
- CADM1 (cell adhesion molecule 1)
- HSP90AB1 (heat shock protein 90 alpha family class B member 1)
- EXT1 (exostosin glycosyltransferase 1)
- CD44 (CD44 molecule (IN blood group))
- HSPA5 (heat shock protein family A (Hsp70) member 5)
- EDIL3 (EGF like and discoidin domains 3)
- HSP90B1 (heat shock protein 90 beta family member 1)
- SMAD3 (SMAD family member 3)
- IL1RAPL1 (interleukin 1 receptor accessory protein like 1)
- VCAN (versican)
- NHS (NHS actin remodeling regulator)
- IGFBP3 (insulin like growth factor binding protein 3)
- ERO1A (endoplasmic reticulum oxidoreductase 1 alpha)
- GRIN2A (glutamate ionotropic receptor NMDA type subunit 2A)
- PDE10A (phosphodiesterase 10A)
- SCD (stearoyl-CoA desaturase)
- UBA6 (ubiquitin like modifier activating enzyme 6)
- IER3 (immediate early response 3)
- UGCG (UDP-glucose ceramide glucosyltransferase)
- THBS1 (thrombospondin 1)
- DST (dystonin)
- ATP13A3 (ATPase 13A3)
- CANX (calnexin)
- PTMA (prothymosin alpha)
- ITGB1 (integrin subunit beta 1)
- RPS6 (ribosomal protein S6)
- YWHAZ (tyrosine 3-monooxygenase/tryptophan 5-monooxygenase activation protein zeta)
- PABPC1 (poly(A) binding protein cytoplasmic 1)
- DLG1 (discs large MAGUK scaffold protein 1)
- FRMD5 (FERM domain containing 5)
- IQCJ-SCHIP1 (IQCJ-SCHIP1 readthrough)
- GOLGA4 (golgin A4)
- TRIO (trio Rho guanine nucleotide exchange factor)
- ANXA2 (annexin A2)
- PLOD2 (procollagen-lysine,2-oxoglutarate 5-dioxygenase 2)
- COL6A3 (collagen type VI alpha 3 chain)
- QKI (QKI, KH domain containing RNA binding)
- ZNF292 (zinc finger protein 292)
- NPM1 (nucleophosmin 1)
- ARRDC3 (arrestin domain containing 3)
- HELZ (helicase with zinc finger)
- TKT (transketolase)
- MXI1 (MAX interactor 1, dimerization protein)
- SYNJ2 (synaptojanin 2)
- GAPDH (glyceraldehyde-3-phosphate dehydrogenase)
- SFRP1 (secreted frizzled related protein 1)
- TMEM123 (transmembrane protein 123)
- RAI14 (retinoic acid induced 14)
- ARL6IP1 (ARL6 interacting reticulophagy regulator 1)
- ITGA2 (integrin subunit alpha 2)
- LRRC7 (leucine rich repeat containing 7)
- SEMA3A (semaphorin 3A)
- RBPJ (recombination signal binding protein for immunoglobulin kappa J region)
- TENT5A (terminal nucleotidyltransferase 5A)
- HNRNPU (heterogeneous nuclear ribonucleoprotein U)
- TPM1 (tropomyosin 1)
- KDM3A (lysine demethylase 3A)
- TFG (trafficking from ER to golgi regulator)
- MORF4L2 (mortality factor 4 like 2)
- HSPD1 (heat shock protein family D (Hsp60) member 1)
- PGK1 (phosphoglycerate kinase 1)
- ICAM1 (intercellular adhesion molecule 1)
- EPB41L2 (erythrocyte membrane protein band 4.1 like 2)
- PDIA3 (protein disulfide isomerase family A member 3)
- RLF (RLF zinc finger)
- CALR (calreticulin)
- KMT2E (lysine methyltransferase 2E (inactive))
- STAT1 (signal transducer and activator of transcription 1)
- MAP3K2 (mitogen-activated protein kinase kinase kinase 2)
- AFDN (afadin, adherens junction formation factor)
- PJA2 (praja ring finger ubiquitin ligase 2)
- TMSB4X (thymosin beta 4 X-linked)
- NEDD4L (NEDD4 like E3 ubiquitin protein ligase)
- YWHAE (tyrosine 3-monooxygenase/tryptophan 5-monooxygenase activation protein epsilon)
- SNX9 (sorting nexin 9)
- TUBB (tubulin beta class I)
- DEK (DEK proto-oncogene)
- B2M (beta-2-microglobulin)
- IFIT2 (interferon induced protein with tetratricopeptide repeats 2)
- ARL5B (ARF like GTPase 5B)
- NCOA7 (nuclear receptor coactivator 7)
- NAP1L1 (nucleosome assembly protein 1 like 1)
- RNF145 (ring finger protein 145)
- PPARD (peroxisome proliferator activated receptor delta)
- TXNRD1 (thioredoxin reductase 1)
- BHLHE40 (basic helix-loop-helix family member e40)
- WDR45B (WD repeat domain 45B)
- FRMPD4 (FERM and PDZ domain containing 4)
- RICTOR (RPTOR independent companion of MTOR complex 2)
- SPTBN1 (spectrin beta, non-erythrocytic 1)
- FXR1 (FMR1 autosomal homolog 1)
- CDH13 (cadherin 13)
- MARCKS (myristoylated alanine rich protein kinase C substrate)
- LAMP2 (lysosome associated membrane protein 2)
- PARP14 (poly(ADP-ribose) polymerase family member 14)
- RPLP0 (ribosomal protein lateral stalk subunit P0)
- YBX1 (Y-box binding protein 1)
- HSP90AA1 (heat shock protein 90 alpha family class A member 1)
